Organism: Homo sapiens
Source: Harmonizome dataset Carcinogenome Chemical Perturbation Carcinogenicity Signatures
Set type: small molecule perturbation
Association: gene-small molecule perturbation associations by differential expression of gene following small molecule perturbation
Measurement: gene expression by L1000 assay

Increased expression (21):
LCN2, MAST2, ATP11B, GSTZ1, STIMATE, CHMP6, EVL, PPARG, MAP3K4, GARRE1, UBQLN2, PLS1, ABCC5, TREM1, UBE2A, TIMM17B, PAF1, KIF20A, NUDT9, COPS7A, PLSCR1

Decreased expression (20):
- IARS2 (isoleucyl-tRNA synthetase 2, mitochondrial)
- GNAS (GNAS complex locus)
- MAPK13 (mitogen-activated protein kinase 13)
- LDHD (lactate dehydrogenase D)
- MAP4K4 (mitogen-activated protein kinase kinase kinase kinase 4)
- MRPS2 (mitochondrial ribosomal protein S2)
- HSD17B11 (hydroxysteroid 17-beta dehydrogenase 11)
- SLC7A5 (solute carrier family 7 member 5)
- TRIB3 (tribbles pseudokinase 3)
- RFC2 (replication factor C subunit 2)
- TXNDC9 (thioredoxin domain containing 9)
- PKIG (cAMP-dependent protein kinase inhibitor gamma)
- DHRS7 (dehydrogenase/reductase 7)
- HMG20B (high mobility group 20B)
- RGS2 (regulator of G protein signaling 2)
- DNM1L (dynamin 1L)
- PECR (peroxisomal trans-2-enoyl-CoA reductase)
- CDC20 (cell division cycle 20)
- ST6GALNAC2 (ST6 N-acetylgalactosaminide alpha-2,6-sialyltransferase 2)
- HMGCS1 (3-hydroxy-3-methylglutaryl-CoA synthase 1)

Gene set: CRCGN013_HEPG2_24H:N22
acetonitrile 5.05 um perturbation at 24 h in HEPG2 (Carcinogenome)
